# GSE138050,GSE148257 1 V 2 PROGESTERONE HUMAN

Organism: Homo sapiens
Source: Enrichr library RummaGEO DrugPerturbations 2025
Set type: genes differentially expressed after treatment with a drug or compound
Resource: https://rummageo.com/

Up-regulated or higher (469):
ABL2, ACSL4, ACYP1, ADGRG6, ADIPOR2, AFDN, AHNAK, AKAP12, ANKRD13A, ANKRD28, ANKRD52, ANTXR2, ANXA1, ANXA5, AOX1, APAF1, APH1B, APOBEC3B, APPL2, ARFIP1, ARHGAP11A, ARHGAP18, ARHGAP19, ARL13B, ARMC12,
ASB5, ASF1B, ASPM, ATAD2, ATAD5, ATF6B, ATP13A5, ATP4B, AUNIP, AURKB, BAIAP2L1, BARD1, BIRC5, BLM, BNIP3L, BOD1L1, BRCA1, BRCA2, BUB1, BUB1B, BUB3, C18orf54, C1QTNF2, C6orf47, CACNG4,
CAMK2D, CAPN2, CASP7, CCDC15, CCDC18, CCER2, CCNA2, CCNB1, CCNB2, CCNE2, CCP110, CD226, CD59, CDC20, CDC25C, CDC45, CDCA2, CDCA3, CDCA5, CDCA8, CDK2, CDK5R2, CDK6, CDKN3, CEACAM19,
CENPA, CENPE, CENPF, CENPI, CENPK, CENPQ, CENPU, CENPW, CEP128, CEP55, CHAF1A, CHAF1B, CHIC1, CIP2A, CKAP2, CKAP2L, CLCN5, CLDN12, CLSPN, CMKLR2, CNGA3, CNTRL, COBLL1, CPA4, CPED1,
CPT1A, CRYBA2, CSMD2, CYB5B, DARS2, DBF4B, DCAF16, DCP2, DDIAS, DEPDC1B, DGKG, DGKI, DHDDS, DHFR, DHX29, DIAPH3, DICER1, DLGAP5, DNAAF3, DNMT1, DOK5, DONSON, DPP4, DRAM1, DSN1,
DTL, DTX3L, E2F1, E2F2, E2F7, E2F8, ECT2, EIF2S3, ELMOD1, ELOVL2, ELOVL6, EML1, EMP2, EPB41, EPG5, EPHB2, ERC1, ERCC6L, ERI2, ESCO2, ESPL1, EVI5, EZH2, EZR, FAM111A,
FAM111B, FAM209A, FAM24B, FAM86B1, FANCA, FANCB, FANCD2, FANCG, FANCI, FANCM, FAT3, FBXO5, FCRLA, FCRLB, FGF5, FHIP2A, FIGNL1, FIRRM, FITM2, FKBP15, FNIP2, FOXM1, FYCO1, G3BP1, GAB3,
GABBR2, GABRB3, GARS1, GAS2L3, GFRA1, GINS1, GINS2, GJA9, GLI1, GMCL1, GPD2, GPHN, GPR19, GPSM2, GSTCD, GTSE1, HASPIN, HAUS6, HAUS8, HELLS, HINT3, HJURP, HMGB2, HMMR, HNRNPUL2,
HYCC1, IARS1, ILDR2, IQGAP3, ITGA3, ITPR3, JPT2, KANK1, KCNA3, KCNK9, KCNMA1, KCNQ3, KIAA0513, KIF11, KIF15, KIF18A, KIF18B, KIF20A, KIF20B, KIF22, KIF24, KIF2C, KIF4A, KIFC1, KIRREL3,
KNL1, KNTC1, KPNA7, KRT33B, KSR2, LMNB1, LPIN1, LRIG1, LRRC2, LRRC3, LRRC8D, MAD2L1, MAP1B, MAP4K3, MAST4, MASTL, MBNL1, MCCC1, MCM10, MCM5, MCM6, MCM7, MCM8, MEAK7, MED28,
MELK, METTL21A, MKI67, MLPH, MMP10, MMP12, MMP3, MMS22L, MOB1A, MPP4, MPZL3, MSH2, MSN, MTCL2, MXD3, MYO5A, NAA40, NAP1L3, NAV2, NAV3, NCAM1, NCAPD2, NCAPD3, NCAPG, NCAPG2,
NCAPH, NCOA4, NDC80, NEDD4, NEIL3, NEK2, NEMP1, NIBAN1, NR3C2, NSD2, NT5E, NTM, NUDT16, NUF2, NUFIP2, NUP214, NUP43, NUSAP1, OBI1, OIP5, OLFM1, OPCML, OR51B4, ORC6, OTUD4,
OXCT1, P2RX4, PARP1, PARPBP, PBK, PCNA, PDCD1LG2, PDGFC, PDPN, PEDS1, PHACTR4, PIMREG, PKMYT1, PLEKHH1, PLK1, PLK4, PLPPR5, POC1A, POLE, POLE2, POLK, PPFIA2, PPM1B, PPP6R3, PRC1,
PRDM5, PRIM1, PRTFDC1, PSD4, PSMC3IP, PSMD2, PSRC1, PTCHD1, PTGER3, PTGIR, RAB3GAP1, RAB6B, RAD51, RAD51AP1, RAD54L, RASAL2, RBL1, RDX, REEP1, REXO5, RFC3, RFC5, RIMS3, RMI2, RNASE3,
RPS27L, RRM1, RRM2, RSAD1, RUMY2, RUNX2, SACK1D, SAMD9, SAMD9L, SCFD2, SCLT1, SCN5A, SCN8A, SCRN1, SERPINA9, SERPINE1, SESTD1, SFXN1, SGO1, SGO2, SH3D19, SHCBP1, SKA1, SKA3, SLC16A2,
SLC22A15, SLC25A15, SLC26A2, SLC4A8, SLTM, SMC4, SPA17, SPAG5, SPANXN1, SPC24, SPC25, SS18, STAM2, STEAP1, STIL, STK17B, STMN1, STPG1, STRADB, STRIP2, STRN, SYNE3, SYT9, TACC3, TAS2R42,
TBC1D15, TBC1D23, TBC1D5, TCF19, TGFBR2, TICRR, TIMELESS, TJP2, TK1, TMBIM6, TMCO1, TMEM132D, TMEM229B, TMEM38B, TMEM74, TMEM97, TMSB15B, TOP2A, TOX4, TPX2, TRAF6, TRAIP, TRIM69, TRIP13, TROAP,
TSLIG3A, TTC19, TTK, TTLL4, TTPAL, TXLNA, TYMS, UHRF1, ULBP3, VANGL1, VEPH1, VRK1, WDFY1, WDR62, WIPI1, XRCC2, ZBTB20, ZDHHC15, ZEB1, ZGRF1, ZNF106, ZNF267, ZNF268, ZNF35, ZNF367,
ZNF37A, ZNF41, ZNF426, ZNF492, ZNF530, ZNF569, ZNF583, ZNF585B, ZNF611, ZNF624, ZNF655, ZNF670, ZNF718, ZNF724, ZNF736, ZNF780B, ZNF81, ZNF92, ZWINT

Down-regulated or lower (641):
ABCA6, ABCA8, ABCA9, ABCC1, ACACB, ACAP2, ACKR3, ACKR4, ACP3, ACTBL2, ADAMTS1, ADAMTS14, ADAMTS19, ADAMTS4, ADAMTS5, ADCY2, ADGRA3, ADGRB2, ADGRL1, ADGRL3, ADRA2B, ADRA2C, AGRN, AHR, AK4,
AKAP13, AKNA, ALDH1A1, ALDH2, ALDH3A2, ALDOC, ALKBH6, ALOX5AP, ALPK3, AMBN, AMIGO2, AMTN, AMZ1, ANGPT1, ANK3, ANKRD16, ANKRD22, ANOS1, APCDD1L, APLNR, AREG, ARHGAP26, ARL2BP, ARMCX1, ASCL1,
ASIC2, ATP11C, ATP8B1, ATP8B4, ATXN1, AVPI1, AZIN2, B4GALT1, B4GALT7, BAALC, BAMBI, BBS2, BDKRB2, BHLHE41, BIN1, BNC2, BNIP3, BOC, BTG2, C17orf58, C1QTNF7, C2CD4A, C2CD4B, C3, C3orf80,
CA2, CA3, CA9, CACHD1, CACNA2D1, CADPS, CALR, CAMLG, CAPN6, CBLN1, CCN4, CCN5, CCNG2, CCNJ, CD163L1, CD1D, CD37, CD82, CDK16, CEBPD, CELSR1, CEMIP, CFAP126, CHEK2, CHGA,
CHRDL2, CHST10, CHST11, CIART, CISH, CKB, CLDND1, CLEC1B, CLIP4, CLVS2, CNTN4, COL18A1, COL8A1, CPE, CPM, CPOX, CPZ, CRABP2, CRACDL, CRADD, CREG2, CRELD2, CRHR1, CRLF1, CSDC2,
CXADR, CXCL12, CXCL5, CYBC1, CYP7B1, CYSLTR2, DACT2, DACT3, DAZL, DCBLD1, DDX18, DECR2, DENND11, DENND2A, DGKB, DGKD, DIO2, DIP2B, DIRAS2, DIRAS3, DIXDC1, DMPK, DNAJB5, DNAJB9, DNAJC14,
DNAJC5, DOK6, DPT, DPYSL4, DTWD1, DTX4, DUSP4, DYRK1B, EBI3, EBPL, EFNA3, EFNA4, EFNB2, EGFL7, EGLN3, EIF1AX, ELFN2, ELOVL3, EMC10, ENOX1, ENPP2, ENTPD7, EPHX1, ERLN, ESR1,
EXOC3L1, FAIM2, FAM117A, FAM117B, FAM13A, FAM162A, FAM174A, FAM20A, FAM20C, FBLN2, FBXO2, FBXO46, FBXW4, FER1L6, FGF7, FGFBP3, FGL2, FNBP1L, FNDC3B, FOS, FOXO1, FREM1, FRK, FZD1, G0S2,
GABRB1, GALNT2, GALNTL6, GAP43, GAREM1, GAS1, GBE1, GCLC, GDF10, GFPT1, GFPT2, GFRA2, GJA4, GKN1, GNG5, GPC6, GPNMB, GPR141, GPR68, GPR83, GPRC5C, GPRIN3, GRAP, GREB1, GRIA3,
GRIK3, GRM1, GRTP1, GSE1, GSTT2, GUCY1A1, GULP1, GXYLT2, HECTD2, HELZ, HEXIM1, HEY2, HHAT, HMCN1, HNRNPH2, HOXA13, HOXD11, HR, HRCT1, HSD11B1, HSD11B2, HSD17B4, HSPA13, HTRA3, HYAL2,
IGF1, IGF2, IGFBP2, IGFBP4, IGFBP5, IGSF8, IL16, IL33, INHBB, IQSEC3, IRF3, IRS1, ISG20, ISOC1, ITGA10, ITM2B, ITPR1, JAG2, JMY, JUP, KANK2, KANK4, KCNE4, KCNK1, KCNK15,
KCTD11, KDM4B, KDR, KIAA1549, KIAA1958, KIF5C, KLHL13, KSR1, KYNU, LBP, LDB2, LDHA, LEPROTL1, LFNG, LGSN, LHFPL2, LIFR, LIN7A, LINGO2, LIPG, LIPN, LLGL1, LOC102724023, LOC102724428, LONRF2,
LOXL4, LPAR1, LPAR6, LPL, LRATD2, LRP12, LRP1B, LRPAP1, LSAMP, LTBP3, M6PR, MAF, MAML3, MAN1A1, MAN1C1, MAP7, MAPK4, MARCKSL1, MASP1, MBD5, MEX3A, MFAP4, MFSD2A, MFSD6, MGAM,
MGP, MILR1, MLLT11, MMD, MOGAT1, MOSPD2, MPG, MPP2, MRGPRF, MRPL19, MRTFB, MSI2, MSTN, MSX1, MT3, MTMR9, MTTP, MUSK, MYO3B, MYOC, NBEAL1, NCEH1, NECAB3, NEFL, NEFM,
NEGR1, NFAT5, NKAIN1, NLGN2, NNMT, NOVA1, NPM3, NR1H3, NR4A1, NR4A2, NR4A3, NRARP, NRP1, NTS, NYAP1, OLFM2, OPHN1, OSR2, OTUD3, P2RY8, PANX1, PAPPA2, PBX1, PBX2, PCDH10,
PCDH20, PCDHB2, PCSK1, PCSK6, PDCD4, PDE10A, PDE1A, PDE4B, PDE4D, PDE7B, PDIA4, PDK4, PDZRN3, PEG3, PER1, PFKFB4, PGBD5, PGM2L1, PGR, PHEX, PHF21A, PHGDH, PI15, PICK1, PIM3,
PITPNC1, PLA2G4A, PLAT, PLD3, PLEKHA1, PLIN4, PLK2, PLPP3, PLPPR2, PLXNA4, PLXNC1, PMEPA1, PPM1L, PPP1R13B, PPP1R3C, PPT1, PREX1, PRICKLE2, PRKD2, PRKRA, PRL, PRR5, PRR5L, PRSS35, PTBP3,
PTCRA, PTGER2, PTGES, PTGR1, PTGS2, PTPRE, PTPRG, PTPRN, PTPRS, PWWP3B, PXMP2, PZP, QSOX1, RAB20, RAB23, RAB3A, RAB4B, RALGDS, RAMP1, RASD1, RASD2, RASGRP3, RASL12, RASSF9, RBM11,
RBM38, RBM7, RBP4, REEP5, REPS2, RFPL4AL1, RGS2, RGS5, RHOBTB3, RIPK4, RNASE12, RNF11, RNF122, RNF128, RNF144A, RNF150, RNF152, RNF170, RNF215, ROBO1, RORA, RSPO3, RTL9, RYBP, SACM1L,
SALL2, SAMD5, SAMD8, SCARA5, SCARB1, SCG2, SEL1L3, SELENBP1, SELENOP, SEMA3B, SEMA3D, SEMA4C, SEMA4F, SEMA6D, SERPINA3, SERPINB3, SERPINB4, SERPINE2, SERTM1, SFMBT2, SH3BP1, SH3BP5, SHB, SHC3, SHC4,
SHF, SHOX2, SIN3B, SINHCAF, SIPA1L2, SLC16A7, SLC22A16, SLC22A2, SLC22A23, SLC24A4, SLC27A2, SLC2A13, SLC2A5, SLC35A2, SLC35B4, SLC40A1, SLC46A2, SLC47A1, SLC51B, SLC6A1, SLC6A12, SLC6A4, SLC6A8, SLC6A9, SLC7A5,
SLC7A8, SLC9C2, SLCO3A1, SLITRK4, SMIM43, SMOC1, SMOX, SMTNL2, SNAI1, SNN, SNX30, SOCS2, SOCS5, SORL1, SOS1, SOX17, SPARCL1, SPINK6, SPINT1, SPON2, SPRY3, SPTSSA, SSC5D, ST6GAL2, STAB1,
STAG2, STC1, STK24, STX17, SUCO, SUDS3, SULF2, SULT1E1, SUSD2, SVEP1, SYNGAP1, SYTL5, TBC1D8, TBPL1, TCF21, TCF7L2, TDRD9, TEC, TENT5C, TET1, TET2, TGFB3, TGFBR3, THBS2, TIMP2,
TIMP3, TLN2, TMEM120B, TMEM128, TMEM132A, TMEM132C, TMEM215, TMEM229A, TMEM240, TMEM26, TMEM8B, TMOD1, TMX4, TNFSF10, TNFSF13B, TNS3, TNS4, TP53I3, TPBGL, TPD52, TPRG1, TPRG1L, TRIM47, TRMT11, TRPC5OS,
TRPS1, TRPV4, TSKU, TSPAN12, TSPAN15, TSPAN9, TSPYL2, TUBA3E, TVP23A, TVP23B, TVP23C-CDRT4, TYW1B, UNC119, UNC5D, UNKL, URI1, UTRN, UXS1, VASH1, VAV3, VEGFA, VWA1, VWA5A, WBP1L, WDR45B,
WHRN, WLS, ZCCHC12, ZDBF2, ZDHHC24, ZFYVE28, ZKSCAN2, ZMAT4, ZMIZ1, ZNF385B, ZNF462, ZNF467, ZNF516, ZNF521, ZNF704, ZNF853

Study: GSE138050, GSE148257
